Gene list: CTSH
Species: Homo sapiens
Database: Harmonizome dataset LINCS L1000 CMAP CRISPR Knockout Consensus Signatures
Description: cathepsin H. The protein encoded by this gene is a lysosomal cysteine proteinase important in the overall degradation of lysosomal proteins. It is composed of a dimer of disulfide-linked heavy and light chains, both produced from a single protein precursor. The encoded protein, which belongs to the peptidase C1 protein family, can act both as an aminopeptidase and as an endopeptidase. Increased expression of this gene has been correlated with malignant progression of prostate tumors. [provided by RefSeq, Mar 2010] (NCBI Entrez Gene Database, 1512)
Link: https://ncbi.nlm.nih.gov/gene/1512
Set type: gene perturbation
Association: gene-gene associations by differential expression of gene A following perturbation of gene B
Measurement: gene expression by L1000 assay

Increased expression (248):
RPS4Y1, TGFBI, MMP7, SIRT3, TM4SF1, GNG11, TXNDC9, OLFM4, FST, LYZ, ZBTB18, VTCN1, ID4, CX3CL1, TFPI2, EIF1AY, HTRA1, POLR2D, KDM5D, PLIN2, IGFBP4, NAV2, KRT14, DHCR24, SPINK4,
REG3A, TIMP1, CERK, MT1M, NNMT, MB, PPARG, MBNL1, FKBP1B, TNFRSF21, CRYBG1, MMD, SERPINE2, ADGRG6, ZFP36L1, NBL1, DLK1, AKR7A2, TSPAN4, GLS, MGLL, FKBP10, AREG, PXDC1, CPB1,
CFB, GSTT1, LCN2, PCP4, CTSZ, CD40, CRABP1, BACE2, SNX7, XYLT1, FKBP9, H1-0, RAP2A, ANPEP, MIOS, KRT5, ANKRD27, YTHDF1, NR2F6, PPP1R3C, IL1R1, DEFA5, NXN, NUP85, CLCN4,
CX3CR1, CRYAB, SPON2, APOBEC3B, EPHX1, PCOLCE, RNASE1, REG1B, LGALS3, CEP15, MMP3, COL2A1, SERPINF1, PKIG, FSTL1, PFN2, LSM5, RHOBTB1, NMU, CD36, TMEM97, TUBB2B, FBLN1, P3H2, TPSAB1,
ZCCHC24, MRPS2, LDB3, NPTX2, C1QA, SPAG16, MTCL1, SLC5A6, ST6GALNAC5, S100A4, SEH1L, PDGFRA, PANK2, KRT23, BCAT2, TGFBR2, ALB, XPNPEP1, MT1G, SST, IMPA2, CIAPIN1, ELOVL6, NUDCD3, STK39,
EREG, LRRC15, KCNS3, ELN, SRPX, NOTCH1, MLPH, LEPR, TMEM158, GMPR, AQP1, PDLIM4, POLD2, AHR, CYP2B6, NENF, MCUR1, ACKR1, ACAA2, DDAH1, KANK1, TMT1A, KCNJ2, STARD7, DVL1,
ACP3, OSBPL10, CHMP4A, KIAA0930, LBR, MT1E, NEBL, LSP1, E2F2, CCL19, PCSK1, TOPBP1, FOXF2, VWF, RDH14, ALDH7A1, CHFR, IRAK1, IRX5, HOXD1, ACSL1, TENT4A, GPD1L, NEFH, SSPN,
CYP51A1, PDGFD, DNAJB14, ZMIZ1, AGT, DACH1, SRGN, DCTPP1, OGFOD3, CAVIN3, CD74, SOX9, DNAJC12, COL6A3, CTSK, MT1H, ERI2, CRISPLD2, RUVBL1, CPA3, TACSTD2, NFIB, IL7R, SNX6, TRMT5,
BIRC2, PDE8B, COQ8A, TBC1D16, RAI2, TIMM17B, POLD3, CDC42EP3, SPHK1, PSRC1, TRIM28, QPCT, ZNF544, LMAN2L, ANGPTL2, GPNMB, PARVB, SEMA4C, RIN2, RFTN1, MYD88, KAZN, TMEM176A, CYB5R3, ATF5,
ADIRF, BMP5, CENPT, ASS1, TBL1X, CILP, MID1, EIF3B, OS9, SEPTIN9, SHOX2, PRR7, CLCA1, ABCD3, TMEM176B, SLCO1B3, ARPC4, WASF1, RAB13, NRSN2, ANXA11, PACSIN2, MAD1L1

Decreased expression (249):
EIF2S3, CA2, RBM34, LRRFIP1, CHP1, CD58, SLPI, CST1, ATF3, TNFSF10, PALLD, CXCL8, PSMD10, TSPAN6, ERAP2, H1-2, CLDND1, PMAIP1, ZNF281, POSTN, MAGEA3, PODXL, COG7, XIC, ABHD4,
CRIP1, SLC31A2, SERINC5, FDX1, ME2, KLF6, ZDHHC11, NFIL3, NNT, ZKSCAN1, PCLAF, NAMPT, MPHOSPH8, SCGB2A1, GCH1, COL4A5, ACTA2, TMPRSS4, NPIPB3, GUSBP3, PIP5K1B, SLC26A2, RHOA, ITM2A, SLC7A7,
KLF2, YBX3, SNHG14, IFI27, CTNNA1, TOMM20, PLAUR, CARHSP1, ZBTB35, ETS2, BPHL, HOXB6, COPS2, RBMS1, CFAP20, HNRNPL, RAB4A, HOXB7, SCP2, ZMAT3, HOPX, GPATCH8, CRK, CD99, RAB9A,
ZYX, DLD, MORC4, DNAJB9, CITED2, JMJD1C, RAI14, KLF4, PHKB, SKIC8, RANBP9, AZIN1, SLC2A3, LINC00623, ACOT13, ZNF277, ADM, HTR2B, ACKR3, RPP38, YIPF5, VLDLR, AFF1, CDKN1A, GUCY2C,
EGR2, PCBP2, HSP90B2P, CCNG1, SELENOT, CMAHP, RBBP4, TARBP1, ABCG2, NUTF2, GRB10, FBXW7, GZMA, SLC27A2, GRB14, COG5, OSTF1, IL6, MECOM, RGS4, TPBG, MPPED2, MAP1LC3B, DDX3X, MICB,
MEIS1, CALML4, CSRP3, CES1, RPL26L1, PTGER4, SLC39A6, VNN1, UCHL1, DMD, FGF9, CPM, RELB, DMXL2, USP6NL, DST, PER2, ATP5F1C, GTF2A2, CFDP1, GRHL2, IQGAP2, OLFML2A, SESN1, UBXN7,
COMMD10, ARHGEF10, THOC2, SELL, CLIP1, ABHD17B, CLIC4, PIP4K2A, CSTB, ARMCX3, CTSV, ATP6V1G1, ALDH18A1, NDUFA3, PHLDA1, HOXB2, NR2F2, MMP11, ARL6IP5, RAB1A, VPS28, NOP10, NT5C2, NDUFA7, BEX1,
B3GNT2, PLS1, HPS5, RAB25, RSL1D1, ADH1B, ADAM19, CD69, MAGED2, CDA, CDK7, COL7A1, FYB1, TARS1, HSPB8, CSAD, LRP4, RGCC, RGS5, ABCG1, IL1B, CXCL10, TSPAN8, SYT1, ADAT1,
SECISBP2L, DMXL1, CTH, IDE, AKAP9, NAP1L2, HUWE1, PON3, CAMK2N1, MXI1, MYC, NRCAM, FGB, H2BC9, CHMP5, PLP1, ATP2C2, SERPINB4, RIPK2, SRP72, PNMA8A, SERPINA5, PIEZO2, PROM1, BAALC,
MAGEA12, SLC12A8, COPA, BAMBI, ARPP19, DAZAP2, CD14, SERPINB3, SPG11, F2RL1, SETD5, PSD3, ABCA8, CNPY3, ARFGEF1, MAP3K8, CD9, MAP2K6, CYFIP1, CASK, NDUFAF3, MEF2C, PPP1R15A, MUC5B
